# Almonertinib (mesylate)_A-172

Organism: Homo sapiens
Source: Harmonizome dataset Tahoe Therapeutics Tahoe 100M Perturbation Atlas
Set type: drug perturbation
Association: gene-drug perturbation associations by differential expression of gene following drug perturbation
Measurement: gene expression by RNA-seq

Almonertinib (mesylate) perturbation in A-172 cell line (Tahoe Therapeutics)

Increased expression (100):
KCNMA1 COL5A2 FLNB COL3A1 THBS2 SERPINE1 SLC39A11 KLF7 IGFN1 HNRNPA2B1 COL5A1 SPTBN1 SQSTM1 SCD HLA-B PLAT SEPTIN9 LMNA IGFBP3 KLF6 CDH13 LAMC1 GPC6 PRELID2 ABCA1
FBXL7 PFN1 DIRAS3 BACE2 POLR2A NAV2 CALU FLNA SOD2 CALR MSI2 UBC FN1 CD99 ZC3HAV1 DIP2C SPTAN1 GBE1 DST SUCNR1 TPM3 ACTN4 PLAUR LDHA AUTS2
LOXL2 RSAD2 TNIP1 P4HB ANKRD10 MRPS6 SLC5A3 ANXA6 NUCKS1 CACNA2D3 SEMA5A MDM2 MYH9 SP3 TRIO ABI3BP AGAP1 PDXK MCL1 GANAB KCNQ5 SMYD3 NCOR2 HLA-C ATXN1
STK10 AHNAK2 ATP13A3 SLC25A37 CEP170 LOX SERPINE2 MSN ITPR3 ZMIZ1 CTSB DDIT4 GRB10 CD59 PFKP COL4A2 SFXN3 YWHAE RPL13A IGF2BP3 SBF2 DGKG RABGEF1 PABPC1 PODXL

Decreased expression (100):
AKAP12, HSPA5, VIM, TMSB10, CD44, SPARC, HSP90B1, FTH1, IRF2BP2, DCBLD2, AHNAK, LOC112694756, PTMA, VEGFA, CALM1, ERRFI1, P4HA2, SAMD9, B2M, FNDC3B, COPA, PARP14, PJA2, SEPTIN7, CYLD,
NDRG1, CDH2, PKM, PLOD2, YWHAZ, CANX, MYOF, UBAP1, BHLHE40, S100A10, ANXA2, SP100, SRRM2, RPLP1, ASH1L, GOLM2, STC1, CHD9, ITGB1, TRAM2, FTL, ARID4B, FBXO11, SMURF2, IFIH1,
RAI14, PNRC1, CDK6, DKK3, SAMD9L, PTPN14, VDAC1, BZW1, ZC3H11A, RPS6, BTG1, DDX17, FBN1, ADAM9, MATR3, IFITM3, LGALS1, TFPI, SLC9D1, EIF5B, GLIS3, MAP1B, IER3, ANXA5, PDIA6,
ATP2B4, GOLGB1, TAX1BP1, RBM25, PDIA3, STAT1, JUN, SLC25A36, LUC7L3, GNB4, VOPP1, PEA15, MCFD2, STAT3, PDXDC1, ELL2, UAP1, CSF1, VCL, BPTF, SEPTIN2, LMAN1, CEP350, PDLIM5, PSD3
